Organism: Homo sapiens
Source: Harmonizome dataset NIBR DRUG-seq U2OS MoA Box Gene Expression Profiles
Set type: drug perturbation
Association: gene-drug perturbation associations by differential expression of gene following drug perturbation
Measurement: gene expression by RNA-seq

Increased expression (15):
- SCNN1A (sodium channel epithelial 1 subunit alpha)
- MT1E (metallothionein 1E)
- MT2A (metallothionein 2A)
- BUD31 (BUD31 spliceosome associated protein)
- NDUFA9 (NADH:ubiquinone oxidoreductase subunit A9)
- RPS27 (ribosomal protein S27)
- RPLP1 (ribosomal protein lateral stalk subunit P1)
- TMEM258 (transmembrane protein 258)
- TMSB10 (thymosin beta 10)
- ANXA2 (annexin A2)
- RPL37 (ribosomal protein L37)
- CHMP2A (charged multivesicular body protein 2A)
- RPS14 (ribosomal protein S14)
- UQCR10 (ubiquinol-cytochrome c reductase, complex III subunit X)
- RPLP2 (ribosomal protein lateral stalk subunit P2)

Decreased expression (2):
LAYN, CPA4

Gene set: AC-22-PZ30_1uM
Dose=1uM, Eed226, PRC2/EED targeting EED (Novartis, 123132228)
Link: https://pubchem.ncbi.nlm.nih.gov/compound/123132228
